# IOX2

Organism: Homo sapiens
Source: Enrichr library LINCS L1000 Chem Pert Consensus Sigs
Set type: genes differentially expressed after treatment with a drug or compound
Resource: https://maayanlab.cloud/sigcom-lincs/#/Download

Up-regulated or higher (248):
CDC25A, AK4, TKTL1, CENPN, AURKB, KCNJ16, PDPK1, DCXR, PDLIM2, MAGEA3, ARHGAP32, SDC2, IPO13, PLOD1, MRTFB, BRCA1, RSL1D1, PFAS, ACSL3, PGK1, PFKL, SHMT1, ASF1B, PHACTR1, CADM1,
MAGEA6, CA9, TSPAN4, UGP2, TATDN2, PAICS, SLC47A1, GOLGA8A, PIMREG, SPAG5, CD320, NRCAM, ZNF44, FAM162A, CDH16, SUV39H1, NEDD9, BOP1, NARF, GABRA2, PLK1, ATAD2, CDKAL1, SLC16A1, UBE2C,
CPM, SKAP2, CHEK1, JPT2, VKORC1, MMP12, CLEC5A, NAAA, SLC3A1, GLDC, STT3A, PPARGC1A, FOXM1, LRP3, CCNA2, BUB1, SLC6A8, ANK3, FEN1, PXMP2, NRP1, XPO7, RFWD3, BIRC5, TREM1,
SLC37A4, TP53BP1, PPFIA4, PRTN3, EXOSC4, GBE1, CARHSP1, ZNF274, ALDOC, RGS4, BAIAP2, MAPK13, APOBEC3B, HSP90AA1, STC1, TRIM24, UAP1L1, HSD11B2, METRN, P3H4, KIF20A, ZNF91, IGFBP2, SNCA, HBD,
BNIP3, PER2, CAPN3, MAGT1, KDM3A, KYNU, CDC6, CITED2, IGFBP5, FOLR1, HMGB2, SSR1, SLC19A1, GLUL, NETO2, DIO2, RNASET2, AURKA, SRM, MGRN1, QPRT, ALDH18A1, CENPI, DENND1A, TBL1X,
SREBF1, EI24, SUMO3, SLC2A4RG, RBM47, ALDOA, IARS2, DCUN1D4, LITAF, EFHD1, ACAT2, DHTKD1, HK2, CENPF, ZNF200, IKBKE, LOX, ZNF551, THY1, TPI1, PTX3, BNIP3L, RRM2, APOA2, ADM,
HPRT1, AHSG, HOXC10, TIMM22, NPTX1, TPM4, THOC2, PDK1, IDH2, KCNJ15, ECPAS, COQ8A, EVL, PCSK1N, UBR7, MAL, SHCBP1, NREP, CXCL5, ST3GAL1, CLDN10, ESPL1, RAI14, GTSE1, ZNF544,
CPSF1, ZNF512B, NRN1, HLF, TF, COXFA4L2, RBM14, GYS1, NPR3, PLOD2, CAVIN1, ZNF7, SPC25, TSR1, SYNCRIP, DNAJC22, NME4, ZNF586, HILPDA, CCNF, PGAM1, FSCN1, COG7, SPAG4, ALAS2,
PHACTR4, ACKR3, FABP7, HIP1, JADE2, KIF2C, GNA11, GPI, IL6R, SLC2A5, FGFR3, GINS3, TBC1D9B, PRC1, HACD2, CHMP6, UBE2G2, ARL6IP1, RBM34, ACLY, MAGEA12, GSPT1, FLNA, IRX5, FXYD2,
NRGN, IMPA2, FAM13A, P4HA1, HLA-DQA1, EXOSC2, ENO2, SLC2A1, ENO1, NFATC3, GBA3, USP1, FUS, TMT1A, PKM, NDRG1, DCAF16, CDCA3, TENT5A, CNOT7, G3BP1, AFP, GMDS

Down-regulated or lower (247):
ABCA5 ACTC1 ADGRG2 ADH1B ADIRF ADO AHR AKR1C1 AKR1C2 AKR1C3 ALDH1A3 ALOX5 AMIGO2 ANXA1 ANXA3 ANXA4 APIP APOD AREG ARHGAP25 ARHGEF3 ARMCX2 ASNS ASS1 ATF3
BACH2 BASP1 BEX1 BEX4 BTG3 C1QA C3 CAPG CASP8 CCDC90B CCL19 CD163 CD36 CD52 CD53 CD55 CDH17 CDKN1A CDKN2A CELF2 CEMIP CFB CFH CH25H CHAC1
CHMP2B CLIC3 CLIC5 CNIH1 CNOT4 COL14A1 COL15A1 COL16A1 COL1A1 COL1A2 COL3A1 CPA3 CRABP2 CST1 CTSK CXCL10 CXCL13 CXCL2 CXCL9 CYBRD1 CYP4B1 DCN DES DHRS7 DKK2
DYNLT1 DYRK3 EGR2 EHF EIF1B ELMO1 ERAP1 ETS2 F13A1 F3 FABP4 FBLN1 FBN2 FCER1A FHL2 FILIP1L FIS1 FLRT3 FOSB FSTL1 FXYD5 G0S2 GALNT3 GATA6 GBP1
GC GDF15 GEM GGH GNAS GPX2 GREM1 GRIA2 GSTP1 HEBP2 HLA-C HLA-DRA HLA-F HMGCS2 HOXB2 HSD11B1 HSD17B2 HSD17B6 HSPB8 IER5 IFI27 IFI30 IGF1 IL10RA IL32
IRF8 IRF9 IRS2 JCHAIN KIF5C KLK10 KLK5 KLK6 KLK7 KRT23 KRT7 LACTB2 LAMC2 LAMP3 LAP3 LCK LCN2 LGALS3BP LGALS4 LMCD1 LTBP2 LTF LUM LXN LY96
MBOAT2 MCUB MFAP4 MLPH MMP2 MMP7 MSLN MTMR11 MXRA5 MYOF NECTIN3 NEFH NNMT NR4A2 NT5E OLFM4 OPHN1 OPTN OSBPL3 OXTR PBX1 PCP4 PERP PFKM PHYH
PLA2G2A PLA2G4C PLAT PPARG PRSS3 PSG5 PSMB8 PSMB9 PTGDS PTGIS PTN PTPRC PTPRE QPCT RBP1 RCBTB1 RGCC RGS10 RGS2 RNASE1 RPS27L RPS6KA2 S100A14 S100A6 S100P
SCD5 SCGB1A1 SCUBE2 SEMA3C SERPINB5 SERPINB9 SERPINE2 SIK1 SLC30A1 SLC38A1 SLPI SMARCD3 SMPX SNAI2 SOX11 SOX9 SPINK1 SPON1 SPRY1 SRGN STAP2 STEAP1 STK10 STN1 SYBU
TACSTD2 TAP1 TGFBI TIMP1 TM4SF4 TMEM176A TMEM176B TMEM267 TMSB15A TNNT1 TPD52L1 TPSAB1 TPSB2 TRAPPC3 TRIM22 TSPAN8 USP6NL WFDC2 YPEL5 ZCCHC24 ZFP36L1 ZMAT3
